Organism: Homo sapiens
Source: Harmonizome dataset NIBR DRUG-seq U2OS MoA Box Gene Expression Profiles
Set type: drug perturbation
Association: gene-drug perturbation associations by differential expression of gene following drug perturbation
Measurement: gene expression by RNA-seq

Increased expression (6):
NDUFB7, LSM7, TIMP1, TIMM17B, TAGLN, ELOB

Decreased expression (2):
- SNRNP35 (small nuclear ribonucleoprotein U11/U12 subunit 35)
- PPP1R14C (protein phosphatase 1 regulatory inhibitor subunit 14C)

Gene list: DC-05-LU10_0.1uM
Dose=0.1uM, (S)-3-{[1-(2-Fluoro-Phenyl)-5-Hydroxy-1h-Pyrazole-3-Carbonyl]-Amino}-3-O-Tolyl-Propionic Acid targeting CTSA (Novartis, 60182322)
Link: https://pubchem.ncbi.nlm.nih.gov/compound/60182322
